# BRD-A34817987_-666_SW620_6.0_h_10.0_um

Organism: Homo sapiens
Source: Harmonizome dataset LINCS L1000 CMAP Signatures of Differentially Expressed Genes for Small Molecules
Set type: small molecule perturbation
Association: gene-small molecule associations by differential expression of gene following small molecule perturbation
Measurement: gene expression by L1000 assay

Increased expression (50):
CFD, G3BP1, INSIG1, DUOX2, CD44, VTCN1, COCH, ANXA2P2, UPP1, DLD, SYNM, GPNMB, PTGDS, SERINC5, FGFR2, CD9, PSAP, MAFF, MAN1A1, SFRP1, XPO7, TSPAN13, TRIB3, 1060P11.3, CAV2,
CSGALNACT1, TUFT1, SPARC, CLU, C6orf62, TMSB15A, CCL19, S100A13, CAST, SGK1, PIK3R1, CD52, KRT15, HMGCS1, TXNIP, ANXA2, ADH1B, SLC25A4, OLFM4, FHL1, PDE4B, DUSP5, CLCA4, ACTG2, KRT13

Decreased expression (13):
- CXCL8 (C-X-C motif chemokine ligand 8)
- CLIC4 (CLIC family member 4)
- HAL (histidine ammonia-lyase)
- HOXB2 (homeobox B2)
- ZNF586 (zinc finger protein 586)
- TFF3 (trefoil factor 3)
- GNL3L (G protein nucleolar 3 like)
- MSRB1 (methionine sulfoxide reductase B1)
- COL5A2 (collagen type V alpha 2 chain)
- AKR7A3 (aldo-keto reductase family 7 member A3)
- TSPAN3 (tetraspanin 3)
- BEX1 (brain expressed X-linked 1)
- NQO1 (NAD(P)H quinone dehydrogenase 1)
